# CPC019 VCAP 6H-BRD-K38340366-10.0

Organism: Homo sapiens
Source: Enrichr library LINCS L1000 Chem Pert
Set type: genes differentially expressed after treatment with a drug or compound
Resource: https://clue.io/

Up-regulated or higher (28):
ADCK2, ARHGAP35, ASMT, BBX, BCKDK, BCL10, C5, CALCA, CCND2, CELA2B, DRD3, EGFR, FOXG1, GABRR2, GADD45A, GM2A, HLA-DMA, KCNK1, NALF2, NR0B1, NR0B2, OGFOD2, OLFML2B, P4HA2, PLXDC1,
PLXNA1, RFNG, SIKE1

Down-regulated or lower (36):
- ADA (adenosine deaminase)
- ATF6 (activating transcription factor 6)
- ATP6V0E1 (ATPase H+ transporting V0 subunit e1)
- ARNT2 (aryl hydrocarbon receptor nuclear translocator 2)
- ARID4B (AT-rich interaction domain 4B)
- ENC1 (ectodermal-neural cortex 1)
- EPAS1 (endothelial PAS domain protein 1)
- PRKCI (protein kinase C iota)
- CEP57 (centrosomal protein 57)
- EIF1AX (eukaryotic translation initiation factor 1A X-linked)
- IGF1R (insulin like growth factor 1 receptor)
- CYP2R1 (cytochrome P450 family 2 subfamily R member 1)
- EIF5A (eukaryotic translation initiation factor 5A)
- ARL4A (ARF like GTPase 4A)
- ZXDB (zinc finger X-linked duplicated B)
- VPS28 (VPS28 subunit of ESCRT-I)
- COASY (Coenzyme A synthase)
- NRG1 (neuregulin 1)
- CLEC7A (C-type lectin domain containing 7A)
- KHDRBS3 (KH RNA binding domain containing, signal transduction associated 3)
- SACM1L (SAC1 like phosphatidylinositide phosphatase)
- IL17RC (interleukin 17 receptor C)
- ADI1 (acireductone dioxygenase 1)
- HEMK1 (HemK methyltransferase 1, mitochondrial release factors N(5)-glutamine)
- ZWINT (ZW10 interacting kinetochore protein)
- CDK10 (cyclin dependent kinase 10)
- ECEL1 (endothelin converting enzyme like 1)
- DRAM1 (DNA damage regulated autophagy modulator 1)
- NOX1 (NADPH oxidase 1)
- CPS1-IT1 (CPS1 intronic transcript 1)
- XPNPEP3 (X-prolyl aminopeptidase 3)
- SOCS2 (suppressor of cytokine signaling 2)
- EFCAB11 (EF-hand calcium binding domain 11)
- PKP3 (plakophilin 3)
- ELAVL2 (ELAV like RNA binding protein 2)
- KARS1 (lysyl-tRNA synthetase 1)
